Preclinical Evaluation Azd2014 Castration GSE93897 1
Mus musculus, Enrichr library RNAseq Automatic GEO Signatures Mouse

Study: GSE93897
Set type: genes differentially expressed between conditions of a GEO RNA-seq study

Up-regulated or higher (250):
2610008E11Rik 4931414P19Rik 6820431F20Rik A530084C06RIK Abca1 AC133103.2 Acsl3 Ahcyl2 AI429214 Akr1e1 Alox12 Amer1 Amn1 Ankra2 Anpep Ap3b1 Ap4b1 Ap5z1 Arhgap32 Arrdc2 Arrdc3 Asnsd1 Atf7 Atf7ip Atg14
Bbs1 BC052040 Bicral Birc2 Bmf C330018D20Rik Calcoco1 Casz1 Ccdc125 Ccdc14 Ccdc166 Ccdc181 Ccdc191 Ccdc28a Ccnk Ccnt2 Cdc40 Cdk19 Cdkn1b Cep120 Cep95 Chchd5 Chd6 Cirsr Clint1
Cnnm3 Cops2 Coq8a Crebrf Cul9 D630039A03Rik Dclre1a Dcp1b Depp1 Dhrs3 Dhx40 Dhx57 Dlg3 Dnajc1 Drosha Dyrk1b Egr1 Eif4a2 Elac1 Engase Ezh1 Fbxl12 Fbxo32 Fem1c Foxc1
Foxp1 Gab1 Gigyf1 Gm10778 Gm12258 Gm6483 Gosr1 Gramd1b Grb7 Grhl2 Gtf2a1 Gtpbp10 H1f0 H1f2 H1f3 H1f4 H2ac25 H2bc4 H2bc6 H2bc8 H3c14 H3c15 H3f3b H4c9 Harbi1
Hmgb2 Hsd11b2 Ifrd1 Ift81 Ikzf2 Kat6b Kcnj2 Klf3 Klhdc7a Klhl24 Kmt5b Letmd1 Lrrc8d Lrrcc1 Mcc Mdm4 Meis1 Mgat5 Mks1 Mms19 Mtif2 Mylip Myot Mysm1 N4bp2l1
Nat8f4 Nbas Ncoa5 Nectin4 Nedd4l Nemp1 Nfib Nt5c3 Nxf7 Oxsm P2rx7 Pag1 Parn Pcbp2 Pcmtd2 Pik3ip1 Pkp4 Plekha6 Plpp6 Polg2 Poli Polm Polr2a Pou2f3 Ppfibp2
Ppm1k Pramel12 Proser3 Prpsap2 Prr18 Pten R3hdm2 Rabgap1l Rabgef1 Rad51d Rbbp8nl Rbm39 Rbm5 Resf1 Rfx5 Rgs17 Rgs9bp Rhot2 Rnf114 Rnf152 Rnf39 Rora Rrm2b Rsrc2 Sall2
Sh3rf2 Slc38a9 Slc43a2 Slc60a2-ps2 Slc9a8 Slx4ip Sp1 Spice1 Spry1 Srbd1 Srrm1 Sytl3 Tanc2 Tbc1d5 Tbx3 Tc2n Tceanc Tcp11l2 Tedc2 Tent5a Tha1 Tmc3 Tmem209 Tmem67 Tmem87a
Tnip2 Trim24 Trim36 Trim6 Trpm4 Trps1 Ttll10 Txndc16 Txnip Ubox5 Unk Usp54 Utp14b Wdr19 Wdr31 Wdr59 Wdr76 Wipf2 Yipf4 Zbtb20 Zbtb39 Zc3h4 Zfand1 Zfas1 Zfp113
Zfp120 Zfp160 Zfp30 Zfp36l1 Zfp383 Zfp438 Zfp512 Zfp518a Zfp60 Zfp703 Zfp78 Zfp788 Zfp839 Zfp868 Zfp992 Zfr2 Zkscan8 Zmat1 Zmym5 Zmynd8 Sp2 Zscan20 Zscan26 Zxdb Zxdc

Down-regulated or lower (250):
Cdc42se1 Efna3 Ccna2 Snn Eif1ad Cdv3 Insig1 E2f4 H2az1 Sac3d1 Rgl2 Pelo Jdp2 Trmt61a Usp10 Gnl3 Sprr2a3 Itpa Timm29 Slc1a4 Ltbr Mphosph10 Bysl Nadk Alyref
Nherf1 Lactb Sertad1 Ankrd9 Tmem167 Ptges2 Cdkn3 Akirin1 Bop1 Usp39 Rbmxl1 Map7d1 Rragc Ccnb1 Tmed5 Stmn1 Ankrd37 Arpc5 Wnt7b Elovl1 Ube2f Szrd1 Spc24 Mlx Naa20
Krt4 Commd2 Acot9 Kif22 Ptges3 Aen Phf10 Gpx2 Vat1 Aars1 Rrm2 Ttc39a Mrpl41 Sprr2a1 Golt1b Ldlr Ccnd1 Ddx39a Dhcr24 Tuba1a Nxt1 Pcna Pgs1 Pbk Sephs2
Slco4a1 Coro1c Them6 Ints15 Nudcd2 Fdps Gosr2 Siah2 Ralb Opa3 Unc45a Cacybp Actr1a Nup62 Dusp3 Tmem63b Jmjd6 Rala Ltv1 Stimate Sigmar1 S100a6 Phc2 Nolc1 C2cd2l
Wdr75 Ccnb2 Map2k3 Phospho1 Ufm1 Yrdc Tatdn2 Tmem50b Shkbp1 Ndufaf4 Mvd Nuf2 Acat2 Orai1 G3bp1 Atg9a Syncrip Mief2 Zmynd19 Nusap1 Tuba1b Ddit4 Ciapin1 Tor2a Jpt1
Nup93 Msmo1 Asb6 Xpnpep1 Slc17a5 Rcc1 Ehd1 Tubb4b Kif1c Slc11a2 Gpr180 H2ax Polr3e Prelid3b Actr1b Smox Eif4e2 Letm1 Coq10b Wsb2 Ptp4a3 Psme4 Gatad2a Gmppb Gm15542
Tmem37 Sec13 Cdr2 Rbm15b Nop10 Gmnn Tubb2b Sec23ip Rangap1 Cdk1 Nol10 Pprc1 Tacc3 Triobp Bid Sdhaf1 Nasp Afg3l2 Lmna Dbf4 Tubb2a Xpot Fam220a Ccdc25 Jagn1
Rhod Map3k11 Tuba4a Slc25a25 Abcf2 Smg5 Eif2s1 Ctnnbip1 Marchf9 Foxk2 Med27 Actl6a Gm13461 Strip1 Fem1a Cenpa Ncbp1 Cdc20 Phf23 Ranbp1 Prr14 Vamp3 Aimp2 Fen1 Ywhag
Ctps1 Lyset Ykt6 Rrp12 Snx11 Pinx1 Aacs Cdc34 Abce1 Srm Cldn7 Dnajc21 Dnaja1 Dnajb1 Tedc1 Ccdc86 Slc35f6 Cdca3 Arf2 Atp6v0a2 Tfrc Tax1bp3 Gcsh Gspt1 Kras
Heatr1 Klhl2 Cops3 Nckipsd Tuba1c Bcar1 Ppp2r5b Eif4e Peds1 Ube2c E2f1 Dcun1d4 Bdh1 Hnrnpab Ttc13 Herpud1 Slc38a2 Klc2 Hdgf Ccne1 Dusp14 Saa1 Lrrc75a Ppm1g Senp3
